CSTB_KO_GDS5090_199_mouse_Cerebellum
Mus musculus (genes given as human orthologs), Harmonizome dataset GEO Signatures of Differentially Expressed Genes for Gene Perturbations

Study: GDS5090
Link: http://www.ncbi.nlm.nih.gov/geo/query/acc.cgi?acc=GDS5090
Set type: gene perturbation
Association: gene-gene associations by differential expression of gene A following perturbation of gene B
Measurement: gene expression by microarray

Increased expression (317):
ABHD3, ADAT2, ADGRE1, ADGRG1, ADORA1, AGT, AIF1, AKAP8L, ANKH, ANXA3, AP1G2, AP1S1, APLNR, AQP4, ARHGAP45, ARR3, ATP2C2, ATP6V0E2, B2M, BAMBI, BBOX1, BIK, BLNK, BRAP, BRD9,
BTBD10, C1QA, C1QB, C1QC, C3, C3AR1, C6, CARM1, CASZ1, CCDC180, CCDC6, CCL2, CCL22, CCL3L3, CD14, CD300C, CD34, CD44, CD48, CD53, CD68, CD74, CD9, CDHR1, CDK8,
CDKN1A, CEBPD, CH25H, CHI3L1, CLEC7A, CLU, CMTM3, CMTM6, CNMD, COL11A1, COPB2, CPA5, CPXM1, CPXM2, CRCP, CRHR1, CRTC3, CRYBG3, CRYM, CSF1R, CST7, CTSC, CTSD, CTSE, CTSF,
CTSH, CTSS, CTSZ, CX3CR1, CXCL13, CXCL14, CXCL16, CYBA, CYBB, CYP2B6, CYP4F12, CYP7B1, DACT1, DCT, DCTN5, DEF8, DHX38, DIO2, DOK1, DUSP28, EDNRB, EFR3B, EHD4, EIF2AK4, EIF3D,
EIF3J, EMCN, EMP2, ENDOU, ENTPD6, EPM2A, F13A1, FABP7, FAM151B, FCER1G, FCGR2A, FEZ2, FKBP2, FSCN1, FXYD6, FYB1, GBP4, GBP6, GFAP, GIMAP1, GLRA2, GPR17, GPR19, GPR34, GRK5,
GRM5, GRN, GSK3B, GUSB, HACD4, HEXB, HLA-DQA1, HMBOX1, HPGD, HSPA13, HYKK, IBA57, IFI44, IFIH1, IFIT1B, IFITM3, IGFBP4, IGSF23, IGSF3, IL20RB, INSIG2, IRF8, IRF9, IRGM, IRX2,
ISL1, ITGA6, ITGAX, ITGB8, KALRN, KBTBD11, KCNE5, KCNK2, KCNQ5, LAPTM5, LCN2, LDOC1, LEO1, LFNG, LGALS3, LGALS3BP, LGALS8, LGALS9B, LIMS2, LIPK, LNX2, LPL, LPXN, LRP1B, LRRC24,
LRRC8A, LXN, LY6H, LY86, LYPD5, LYSMD1, LYZ, MAMDC2, MAOB, MAPK9, MARCO, MATN4, MCM3, MFGE8, MKI67, MLC1, MMP14, MN1, MON1A, MPEG1, MPPED2, MS4A13, MS4A7, MS4A8, MTSS2,
MYL11, NAA25, NBR1, NDUFAF4, NGRN, NID2, NINJ2, NIPBL, NKAPL, NOS1, NPL, NRK, NSG2, NUCKS1, NUP98, OCEL1, OIP5, OLFML3, OLIG2, OPRL1, OSMR, OXA1L, PACRG, PARP12, PCDH8,
PCDHB3, PDLIM4, PDPN, PER3, PEX26, PGAM1, PITPNM3, PLCE1, PLD4, PLEK, PLEKHG3, PLIN2, PM20D1, PPP1R3C, PPP6R3, PRDM5, PRKD1, PROS1, PSMC5, PSMC6, PTPRC, PTPRO, PXDN, RAB30, RAI2,
RAP2B, RASGRF1, RBM15B, RDH5, REEP6, RIDA, RLBP1, RNASE4, RNF146, RRAGC, RTP4, S100A1, S1PR3, SAMHD1, SASH3, SAT1, SCYL2, SERINC4, SHOC2, SHOX2, SIGLEC8, SLAMF9, SLC11A1, SLC15A3, SLC17A7,
SLC19A3, SLC25A34, SLC2A5, SLC43A3, SLX4, SNU13, SOX2, SPP1, ST6GAL2, STK32C, STT3A, STX1A, SUCLG2, SUPT16H, SVEP1, SYCE2, SYNPR, TAF8, TCF12, TDRD5, TIMP1, TLR2, TM2D3, TMEM14A, TMEM176B,
TMOD3, TP53INP1, TRIL, TSPAN6, TST, TUT7, TYROBP, UBE2K, USP18, VIM, VPS39, WBP1, WDR41, XIRP1, ZFP36, ZNF513, ZNHIT3

Decreased expression (161):
ACHE, AGBL4, ALDH1A2, ALDH1A3, ALKBH5, AMY2A, APOA4, APPL1, ARHGEF40, ARSI, ASL, ATP1A4, ATXN7L3, AURKAIP1, BNIP1, CACNA1G, CALCR, CCDC138, CCDC73, CCDC87, CCL1, CCT3, CD2, CHRM4, CHST2,
CIB4, CLIC6, CLPX, CNKSR3, COPS4, CSTB, CYP27A1, DAG1, DAZ2, DGKD, DNAJC8, DOHH, DRP2, DUSP1, EIF1AX, EIF3B, ELK1, ESCO1, ETNPPL, FAM135A, FCF1, FMR1, FOLR1, GABARAP, GBGT1,
GEMIN5, GET4, GFI1, GFPT2, GLRA1, GTF3C2, GUCY2D, GZMH, HACL1, HDAC6, HERPUD1, HFE, HIPK1, IKBKB, IMPACT, INSRR, IP6K2, IPO13, ISCA1, ITGAE, ITGB3BP, IYD, JUN, KAZALD1, KCNJ11,
KCNJ13, KCTD3, KDM6A, KIF2C, KL, KLHDC10, KLHL33, LGI2, LGR4, LIPT1, LRBA, LRTM1, LURAP1L, LZIC, MAB21L2, MAL, MAP2K4, MAPK12, MECOM, MLLT10, MOBP, MOGS, MSRB1, MYOCD, NAA50,
NDFIP1, NEFH, NEURL1, NFE2L1, NONO, NPAS1, NPB, NPY, NRSN2, NXF1, OSR1, OTOP2, OTX2, OXTR, PAPOLB, PAPPA, PDZRN3, PIRT, POLG2, PRP4K, PSMB9, RAB37, RASA3, RBMX2, RBP4,
RET, RFXAP, RNF167, RNF43, ROMO1, RYR3, S1PR5, SCNN1G, SDE2, SEH1L, SERPIND1, SLC47A1, SNX17, SPATA2L, SPMIP10, SPRY3, SQSTM1, SYT4, TBC1D31, TENT4A, TENT5C, TF, TRIQK, TTR, TXNL4A,
TYW2, USP26, VGF, VPS54, YEATS2, YRDC, ZBTB35, ZDHHC21, ZNF503, ZNF787, ZSCAN2
